Gene list: PDE10A_KO_GSE40377_581_mouse_Striatum and hippocampus
Species: Mus musculus (genes given as human orthologs)
Database: Harmonizome dataset GEO Signatures of Differentially Expressed Genes for Gene Perturbations
Study: GSE40377
Link: http://www.ncbi.nlm.nih.gov/geo/query/acc.cgi?acc=GSE40377
Set type: gene perturbation
Association: gene-gene associations by differential expression of gene A following perturbation of gene B
Measurement: gene expression by microarray

Increased expression (201):
RNF182 SPINK8 CXADR EVC2 CCDC172 ITGA8 OGN ISYNA1 NRP1 SPP1 TTLL6 ALDH1A2 SERPING1 DLGAP5 TFEC AMN CDC16 GTF2I HOXB13 RANBP10 SPAG17 ZNF354C SLC6A20 PPIC EIF4H
DPH2 TM9SF1 CPNE6 LHX9 GMPPB PSMD11 CPNE7 SLC13A4 QRFPR SALL4 NTS HTR1A APOO SH3GLB2 SLITRK2 GNL2 ADCY8 ZBTB16 TCL1A TSR2 RPUSD1 CIDEA LRP3 PTGDS NAPEPLD
CYP2U1 IFT81 SHISA6 GNMT RAB23 SLC6A2 WSB1 BHLHE22 TAFA2 MMP20 HEY2 SCN4A POLE2 EPHA6 RNF11 DCTPP1 IFT80 MSH5 LHX2 CABP7 HJV SSBP3 FAT4 PRCC VCL
DHX9 CBX7 NTN5 OLFML2B MIER3 MEIS3 TSHZ2 MYOC GTF3C1 COX4I1 C1QL2 PUS10 OAZ2 MYO1G SERTM1 KLHL33 EDF1 PCDH20 GRP ATE1 PIM1 CLIP2 BMPR1A LEFTY1 MAFG
LMO1 KLK8 EVX2 THBD NAP1L2 MAB21L1 SLC6A13 FANCA TANC1 SYCE2 FN1 ADCK2 ISLR BDKRB1 ABCD4 GPR68 GJB2 SLC26A4 CEP162 FMOD CYB5B MCCC1 RFX2 PRDM8 HSD11B1
SEPHS1 KCNJ1 HOMER2 SLC17A6 UTP6 SLURP1 NCAPH2 LCT ENY2 MVK ADAM28 ZNF169 RASD1 CABS1 HNF4A PIP5K1B DGKG CHRD RINL WT1 CD274 NTF3 SRBD1 PCOLCE PES1
VWC2L DCN ABCB10 CRLF1 ARSJ PROX1 POP1 DOK2 ZIC5 GOLT1A TAFA1 NEUROD1 CD93 HOPX IFT27 UBE2F SNRPD2 TRPC4 CASP1 KLF2 MRPL11 TIMP3 JMJD8 SLC47A1 MGP
F13A1 AP4M1 SLC22A14 FOXC2 EFCAB11 KRT73 DUSP4 TIGD2 PLAAT3 GPR161 SUMF2 GFAP NPY2R RSPH4A FAAH CNOT2 MS4A2 LRRIQ3 RSKR DSP ATXN7 PHLPP2 TAF1D LOC389895 MAP3K2
FHIP1A

Decreased expression (276):
DGAT2, SDR39U1, FRRS1L, GPR88, GPR6, NDUFA2, SYNPR, MYBPC3, PCGF2, RXRG, CPNE5, KCNA5, SLC22A3, GZF1, REM2, EEIG2, DERA, GAP43, DZIP3, CNNM3, ITFG2, MYO3B, HEATR1, SLC25A23, ATP5F1D,
CD5, OPA3, TSPAN5, HSF5, PRKD3, ST6GAL2, DMKN, REXO2, MPI, SNRPD3, DRD1, HDGFL2, FPR2, PTPRCAP, MAPK3, LPCAT1, PRKAR2B, PDE7B, KCNA2, SERTAD4, ZIC1, TMEM131, PDE10A, SYNDIG1L, TMEM158,
CRABP1, SEMA5B, SCG2, TREML1, MARCHF6, TM2D2, CTSV, PARP14, NARS1, EMC1, RARB, ZFP64, CALCR, PCP4, SMPDL3B, CHAMP1, KAZN, BAK1, SHB, GPR101, TMX2, RASD2, POU3F4, RARRES1, HTR2C,
GPR83, LHX8, INF2, PTPN5, PRKCH, TBL3, GNAL, MRPL46, TPBG, SLC38A9, TAC1, ISL1, CALN1, GRM4, NEUROD4, SCUBE3, KLHL13, CACNG4, CREBZF, GNG7, DENND1A, CA2, DKK2, RPS3, DDX20,
MCTP1, KLHL1, SNX33, MFN2, SLC7A1, CHRDL2, ADIPOR1, GPRIN3, CADPS2, LMO2, CD4, ITPKC, ITGB1BP1, SNX17, SKP2, PBX3, MEST, AGTR1, H4C9, TTBK1, JOSD2, LRRK2, SULF1, LRRTM3, LYPD6B,
PDE1B, KDELR1, GFPT2, MAP2K5, NGEF, MEIS2, TMEM41A, MBNL2, ALK, SH3RF2, EHF, SYNE4, MRPL9, GALNT15, COL11A1, LDLRAD3, PRRC1, LMTK2, DCP1A, DHDDS, HS3ST2, RGS9, TUBA8, PENK, UBE2N,
ARG2, GAD2, COCH, SLC6A4, RASGRP2, STK26, DPPA5, PPP3CC, RWDD1, DDX24, CENPQ, STK24, CD72, KCTD8, RSF1, GLRA2, EDNRB, TLE4, SYN3, ECPAS, SCNN1B, RPRM, XAB2, STK32A, AP5Z1,
RAPGEF2, SUMO2, CLIC6, PLPPR1, STRIP2, DRD2, CHST12, SLC35D3, S100A1, MANBAL, KRT81, IL36R, TTR, QPCT, ACP7, ADORA2A, ZFHX3, SSTR2, IVNS1ABP, RASGEF1B, DLK1, PPP1R7, DPH7, TBC1D8, CARTPT,
DAZ2, PPP1R1B, CTU1, TP53BP1, TMEM163, SERPINA9, KCNK2, COL6A1, GRK6, DLX5, EPM2A, NEXN, RPL18A, MMP2, PDYN, TH, HTR1D, CLYBL, ARPP19, MRPL2, SPATA13, EBF1, VAT1L, DACH1, GPR149,
RGS2, DGKB, TESC, YIPF5, SIX3, BSDC1, DCLK3, KLHL17, PNN, ANO3, BAIAP3, WNT5B, STRN, CIRSR, ELAPOR2, TBR1, RAB44, IDO1, GDNF, GRTP1, ZCCHC12, SLC2A13, ZNF503, CDC42EP3, MORN2,
KIAA0408, EIF1AY, GNL1, ECEL1, DLX6, GNB4, LINGO3, NTSR1, RIC8B, SCN4B, ZNF541, COL24A1, ARHGAP6, C1QBP, EXOC3, OPRK1, RYR1, CCL1, PDE1C, KBTBD4, GALNT13, KLK6, SH2D5, RPS9, ZFP14,
PNPLA8
